Organism: Homo sapiens
Source: Enrichr library LINCS L1000 Chem Pert
Set type: genes differentially expressed after treatment with a drug or compound
Resource: https://clue.io/

Up-regulated or higher (120):
ABHD4 ACAA1 AGT AKR1C3 ALAD ALDH4A1 ALDH6A1 ALDOC AMACR ATP8A1 BDH2 BST2 C5 CAT CCNG1 CCNG2 CDC42EP4 CDH2 CDKN2C CEBPA CES1 CLIC3 CPS1 CYFIP2 CYP27A1
DACH1 DAPK1 DDIT4 DDX3Y DECR1 DHCR7 DHRS7 DST ECI2 EIF1AY ERBB2 FADS1 FADS2 FAH FGFR3 FGG FOLR1 FOXO4 GATM GDPD5 GOLGA8H GPER1 GPM6A GPR137B GRN
GSTA4 HCP5 HLA-B HLTF HMGCS1 HMOX1 HOXA5 HP HSDL2 ID2 IL6R IMPA2 KDM5D KLF4 KLHDC2 KNG1 KRT16 KYNU LMO2 LRBA LY6D LY75 MAP2K6 MINDY1 MMP7
MPC2 MSMO1 MSRB2 MVP MYO10 NDRG2 NEDD9 NFIL3 NIPSNAP1 NPC2 NRCAM NREP NXT2 OXTR PAH PDCD4 PDLIM1 PDZK1 PHYH PIK3R1 PLEKHJ1 PRKAR2B QKI QPRT RAB40B
RGS1 SERPINA3 SIDT2 SLC47A1 SLC4A4 SNHG32 STAT3 STK38L SYNE2 TBX2 TDRD7 TM7SF2 TNFSF10 TSKU TST UBE2A UGT2B28 VAT1 WWOX ZFAND6

Down-regulated or lower (154):
ACKR1, ACTG2, ADAM9, ADIRF, ADM, AEBP1, AKAP12, AMIGO2, ANGPTL2, ANXA1, AREG, ARHGAP29, ARHGDIA, ASPH, ASPN, ATP2A3, AZGP1, CALD1, CCN1, CCN2, CD24, CD52, CD55, CD9, CEACAM1,
CEMIP, CEMIP2, CFH, CHST15, CILP, CLDND1, CLEC2B, COL10A1, COL11A1, COL15A1, COL1A2, COL3A1, COL6A3, CPE, CXCL9, CYTL1, DDX21, DHRS2, DLK1, DPT, DUSP6, ECT2, EGR1, EIF4A1, EPAS1,
EPCAM, ETS2, EVI2A, F2RL1, FAP, FAT1, FBN1, FHL2, FILIP1L, FOSL1, GAL, GNG11, HES1, HK2, HSP90AB1, HSPA8, HSPH1, HTRA1, ICAM1, IER3, IFRD2, IGF1, IGF2BP3, IGHM, INA,
INPP1, IPO13, ITGA6, ITM2A, JAG1, JCHAIN, KIT, KRT18, KRT19, KRT23, KRT8, L1CAM, LPAR6, LSG1, MAFF, MMP2, MMP9, MRTO4, MYC, NELL2, NMU, NNMT, NOLC1, NTRK2, OSBPL10,
OSBPL3, PAK1IP1, PELI1, PHLDA1, PHLDA2, PMM2, PNO1, PTGER2, PTPRK, PTPRO, PXDN, RAPGEF5, RBPMS, RCAN2, RGCC, RGS5, RIOX2, RRM2, RRS1, SCGB2A2, SDC4, SERPINE1, SFRP4, SHC1, SINHCAF,
SLC16A3, SLC20A1, SLC25A32, SLC2A3, SLC38A1, SLC38A2, SLCO4A1, SOCS2, SOD2, SPARCL1, SPRED2, SPRY1, SPTAN1, SPTBN1, STEAP1, STIP1, SUPV3L1, TENT4A, TFRC, THBS2, TM4SF1, TRIP13, TSPAN4, UPP1, VNN1,
WDR3, XBP1, XIST, ZNF395

Set: LJP009 HEPG2 24H-PD-0325901-0.12
